Gene list: CPC012 A549 6H-BRD-K79619196-10.0
Species: Homo sapiens
Database: Enrichr library LINCS L1000 Chem Pert
Set type: genes differentially expressed after treatment with a drug or compound
Resource: https://clue.io/

Up-regulated or higher (71):
ABI2, ADH5, ALDH3B1, ALG12, ALPK1, ANGPT2, ANKRD34C, ARID4B, ATP6V0C, ATP6V0E1, ATXN10, BIRC2, CCNC, CD47, CEP76, CLCNKB, COCH, COLGALT2, COX7C, CPA2, CPD, CYCS, DBP, DEFB1, DICER1,
DNAH3, DTNA, EXT1, FERMT2, FGFR3, FLJ42627, FOXO3, FRZB, GATA2, GRN, GTF2H3, H2BC21, HTR5A, IGF1R, ITGBL1, ITM2B, KDM4C, KDM5B, KNG1, KRT6A, LASP1, LEPR, LIMCH1, NEU2, NEUROD6,
NPAS2, NPHP4, NT5C, ORC1, PARM1, PATJ, PAX4, PLCE1, PPP1R14B, PRPF4, PSG1, SYNRG, TAF6, TANK, TBC1D1, TCP11L1, TDRD3, TEAD3, TIPARP, ZNF10, ZNF355P

Down-regulated or lower (45):
- ABCA5 (ATP binding cassette subfamily A member 5)
- ABCA6 (ATP binding cassette subfamily A member 6)
- ACTL8 (actin like 8)
- ADCY2 (adenylate cyclase 2)
- AK2 (adenylate kinase 2)
- AKR1C1 (aldo-keto reductase family 1 member C1)
- APEH (acylaminoacyl-peptide hydrolase)
- APOC4 (apolipoprotein C4)
- ARFRP1 (ARF related protein 1)
- ARHGAP25 (Rho GTPase activating protein 25)
- ARPC2 (actin related protein 2/3 complex subunit 2)
- ASGR2 (asialoglycoprotein receptor 2)
- ASMTL-AS1 (ASMTL antisense RNA 1)
- ATP6V0A2 (ATPase H+ transporting V0 subunit a2)
- ATXN1 (ataxin 1)
- ATXN7L1 (ataxin 7 like 1)
- BID (BH3 interacting domain death agonist)
- CACNB1 (calcium voltage-gated channel auxiliary subunit beta 1)
- CALCB (calcitonin related polypeptide beta)
- CALM1 (calmodulin 1)
- CASP10 (caspase 10)
- CCL18 (C-C motif chemokine ligand 18)
- CD33 (CD33 molecule)
- CDHR1 (cadherin related family member 1)
- CENPM (centromere protein M)
- CENPS (centromere protein S)
- CHKA (choline kinase alpha)
- CLN5 (CLN5 lysosomal BMP synthase)
- DUSP4 (dual specificity phosphatase 4)
- ERLIN1 (ER lipid raft associated 1)
- FHL2 (four and a half LIM domains 2)
- GNPDA1 (glucosamine-6-phosphate deaminase 1)
- ICAM1 (intercellular adhesion molecule 1)
- ILK (integrin linked kinase)
- MAP3K4 (mitogen-activated protein kinase kinase kinase 4)
- NMT1 (N-myristoyltransferase 1)
- NOLC1 (nucleolar and coiled-body phosphoprotein 1)
- PUM2 (pumilio RNA binding family member 2)
- WNT6 (Wnt family member 6)
- ZNF787 (zinc finger protein 787)
- ZNF79 (zinc finger protein 79)
- ZNF862 (zinc finger protein 862)
- ZNF91 (zinc finger protein 91)
- ZNHIT3 (zinc finger HIT-type containing 3)
- ZNHIT6 (zinc finger HIT-type containing 6)
